# Leishmania major_human_dendritic cells_GDS5086_microbe:152

Organism: Homo sapiens
Source: Enrichr library Microbe Perturbations from GEO
Set type: genes differentially expressed after infection
Resource: http://www.ncbi.nlm.nih.gov/geo/

Up-regulated or higher (387):
A2M, ABHD17A, ACP2, ACTB, ADA2, ADAM9, ADI1, AHR, AIF1, AKR1B1, ALAS1, ALDH2, ALDOA, ANXA1, ANXA5, AP2M1, AP2S1, APLP2, APOC1, APOE, ARHGDIB, ARL6IP1, ARPC1B, ASAH1, ATP5F1E,
ATP5ME, ATP5PB, ATP5PD, ATP5PF, ATP6AP1, ATP6V0B, ATP6V0C, ATP6V0D1, ATP6V1F, BASP1, BCAP31, BCL2A1, BLVRB, BTBD1, C1QB, C1QC, CAP1, CAPG, CAPZA2, CAPZB, CARD16, CAT, CCL18, CCL22, CCNDBP1,
CCNI, CD164, CD302, CD52, CD58, CD68, CD74, CD81, CD9, CD99, CDK2AP1, CDKN1B, CEBPB, CEBPD, CHCHD1, CHCHD2, CHI3L1, CITED2, CLEC2B, CLIC1, CNBP, COMMD3, COMMD6, CORO1C, COTL1,
COX4I1, COX5B, COX6A1, COX6B1, COX7B, COXFA4L3, CPVL, CREG1, CS, CSF1R, CST3, CSTB, CTSA, CTSB, CTSH, CTSZ, CXCR4, DCAF6, DDOST, DMXL1, DNAJA1, DNAJB11, DNASE1L3, DYNC1I2, DYNLL1,
ECHS1, EDF1, EEF1B2, EEF1G, EEF2, EID1, EIF3CL, EIF3H, EIF3L, EIF4A1, EIF5, ELOB, ELOC, EMB, EMC7, EMP3, EPS15, ETFA, EVI2B, FABP4, FAU, FCER1G, FCGRT, FERMT3, FTH1,
G6PD, GALM, GAPDH, GHITM, GLB1, GLRX, GLUL, GM2A, GNAI2, GNAS, GNG5, GNPDA1, GNS, GON7, GPI, GPNMB, GPR137B, GPX1, GPX3, GPX4, GRN, GSTO1, GUSB, H2BC12L, HAT1,
HAVCR2, HCK, HCST, HERPUD1, HEXB, HLA-B, HLA-DPA1, HLA-DQB1, HMOX1, HNRNPA3, HSD11B1, HSP90AB1, HSPB1, IARS1, IARS2, IDH3G, IFI16, IFNGR1, IFNGR2, IGFLR1, IQGAP1, ISCU, ISG15, ITGB2, ITM2B,
KYNU, LACTB, LAMP1, LAP3, LAPTM5, LCP1, LDHB, LGALS1, LGMN, LOC100510495, LSP1, LY96, LYZ, MAFB, MAN2B1, MAP1LC3B, MCOLN1, MFSD1, MGST3, MIF, MMADHC, MMP9, MNDA, MORF4L1, MREG,
MRPL53, MSN, MT-ATP6, MT-CO2, MT-ND2, MT-ND4, MTPN, MYL12B, NAGK, NAP1L1, NBPF10, NBPF15, NCEH1, NCF2, NCKAP1L, NCOA4, NCSTN, NDUFA12, NDUFA3, NDUFB1, NDUFB9, NDUFC2, NDUFS5, NIPSNAP2, NME1-NME2,
NOP10, NOTCH2NLA, NPC2, NR3C1, OAZ1, OST4, P4HB, PABPC3, PCNA, PEBP1, PFDN5, PFN1, PGD, PHB2, PILRA, PKM, PLD3, PLIN3, PPIB, PPP1CC, PRDX1, PRXL2B, PSMA7, PTMA, PTMAP5,
PTPN6, PTPRO, QPCT, RAB5IF, RAB6C, RAB9A, RAC1, RAC2, RACK1, RASSF2, RNASE1, RNASEK, RNASET2, RNF13, RNF135, RNPEP, RPL11, RPL13, RPL13A, RPL13AP6, RPL14, RPL17, RPL18AP3, RPL19, RPL23A,
RPL24, RPL26, RPL27A, RPL28, RPL31, RPL32, RPL34, RPL35, RPL36, RPL36A, RPL36AL, RPL37, RPL37A, RPL4, RPL41, RPL5, RPL6, RPL8, RPL9, RPLP0, RPLP0P6, RPLP1, RPLP2, RPS11, RPS13,
RPS14P3, RPS15, RPS15A, RPS16, RPS17, RPS18, RPS19, RPS2, RPS20, RPS21, RPS24, RPS25, RPS26, RPS27, RPS27A, RPS27L, RPS29, RPS5, RPS6, RPS7, RPS8, RPS9, RTN4, S100A10, S100A11,
S100A6, S100A9, SCP2, SDF4, SEC22B, SEC31A, SELENOF, SELENOS, SELENOT, SEPHS2, SERINC1, SH3BGRL3, SLAMF8, SLC15A3, SLC25A6, SLC26A11, SLC38A6, SLC7A11, SLCO2B1, SLIRP, SMS, SNRPD2, SNX10, SNX3, SOD1,
SPP1, SQOR, SRP14, SYNGR2, TALDO1, TAOK3, TDP2, TGFBR2, TIMP2, TM9SF2, TMBIM6, TMED2, TMEM135, TMEM14B, TMEM14C, TMEM230, TMSB10, TNFSF13B, TPP1, TREM2, TRMT112, TSPO, TXNIP, TXNRD1, TYROBP,
UBA52, UBC, UQCR10, UQCRC1, UQCRH, UQCRQ, VAMP8, VOPP1, WDR82, YBX1, ZNF706, ZYX

Down-regulated or lower (213):
ACP5, ACTG1, ACTR2, ACTR3, ADO, ANP32B, ANXA2, AQP3, ARF6, ARHGAP18, ARL11, ARPC5, ATF3, ATF4, ATP1B1, ATP5MK, B2M, BHLHE40, BLNK, BLOC1S6, C17orf58, C6orf62, CALM1, CALM2, CCL13,
CCL17, CCL2, CCL3, CCL4, CCL8, CCR1, CD1A, CD1B, CD1C, CD53, CD63, CD83, CDKN1A, CFL1, CH25H, CHSY1, CLEC4A, CLIC2, CMTM6, COX6C, CPEB4, CTNNAL1, CXCL2, CXCL3, CXCL8,
CYFIP1, CYP1B1, CYTIP, DBI, DDX5, DEK, DNAJC3, DPM1, DPYSL2, DUSP1, DUSP2, EEF1A1, EEF1A1P9, EGR1, EGR2, EGR3, ELF1, EVI2A, F13A1, F3, FABP5, FCER1A, FGL2, FOLR1, FOXQ1,
FPR3, FTL, GABARAP, GAS2L3, GGTA1P, GNA13, GNB1, GPAT3, GPR183, HCAR3, HCLS1, HIF1A, HIGD1A, HLA-A, HLA-C, HLA-DMA, HLA-DQA1, HLA-DRA, HLA-DRB1, HLA-DRB3, HLA-DRB5, HMGN2, HNRNPA1P10, HNRNPH1, HPS5,
HSPA1A, HSPA8, ID2, IER2, IER3, IGSF6, IL7R, INSIG1, JUN, KBTBD8, KCTD12, KIF5B, KLF10, KLF6, KTN1, LDHA, LGALS3, LIMS1, LIPA, LOC100505937, LOC100507328, LOC100508591, LOC100510519, LOC100510692, MALAT1,
MAPK6, MARCHF1, MCL1, MCUR1, MMP12, MRC1, MRPL3, MT-ND3, MT-ND6, MYL12A, NAMPT, NDUFB3, NFIL3, NFKBIA, NFKBIZ, NMD3, NR4A2, NR4A3, OTUD1, PALLD, PARK7, PEA15, PGAM1, PIM3, PJA2,
PKIB, PLA2G7, PLAU, PLEKHB2, PMAIP1, PPIA, PPT1, PRNP, PSAP, PTGER4, PTPRC, PTX3, RAB5A, RAB7B, RAP1B, RAP2A, RCAN1, RGCC, RNASE6, RPL10A, RPL39, RPS3, RPSA, SARAF, SECISBP2L,
SELENOK, SERINC5, SETP4, SGK1, SLA, SLC25A5, SLC2A3, SPCS2P4, SPRED1, SRGN, SUB1, SUCNR1, TANK, TASL, THBD, TIGAR, TIPARP, TM6SF1, TMA7, TMSB4X, TNF, TNFAIP8, TNPO1, TOB1, TPM4,
TPRG1, TPT1, TUBA1A, TUBA1B, TUBB, UGCG, VASP, VIM, WFDC21P, WSB2, YWHAG, YWHAQ, ZFP36

Study: GDS5086
